Set: Neratinib_HS-578T
Species: Homo sapiens
Database: Harmonizome dataset Tahoe Therapeutics Tahoe 100M Perturbation Atlas
Description: Neratinib perturbation in HS-578T cell line (Tahoe Therapeutics)
Set type: drug perturbation
Association: gene-drug perturbation associations by differential expression of gene following drug perturbation
Measurement: gene expression by RNA-seq

Increased expression (100):
IGFBP3, SERPINE1, SPARC, VEGFA, PLOD2, VCAN, COL1A2, HSP90AB1, BNIP3L, B2M, PABPC1, STC1, MSN, POTEF, AXL, P4HB, FBN1, TMF1, PHLDA1, TMEM165, LDHA, DSTN, VMP1, EIF4G1, TTC3,
PPP3CA, TIMP3, CYB5R3, MYH9, DOCK5, TIMP1, TPM4, BRD2, ARF4, MLEC, HNRNPR, HYOU1, MBNL1, SRRM2, ASCC3, LAMB1, TFPI, HSP90AA1, BNIP3, ERRFI1, ALKBH5, MYADM, MRPS6, STC2, ITGB1,
CALD1, MSRB3, SQLE, CLU, SLC4A7, PCBP2, NBAS, UAP1, ACTR3, TPM3, WASF2, GJA1, FYTTD1, EIF5AL1, CCN2, IGFBP7, PDIA3, ADAMTS6, AMOTL1, CHD9, F3, NUCB2, LIMA1, NFE2L1, COG6,
MYO10, RARS1, PSD3, CRIM1, TPM1, SRRM1, COL8A1, POSTN, FOSL1, IFI6, ZNF146, AKAP9, EIF3A, IFT80, TAGLN2, C6orf62, OXR1, SFPQ, TUBA1B, CENPF, SSRP1, SRP54, TPX2, CCDC14, HEATR5A

Decreased expression (100):
- HSPA5 (heat shock protein family A (Hsp70) member 5)
- VIM (vimentin)
- NDRG1 (N-myc downstream regulated 1)
- COL1A1 (collagen type I alpha 1 chain)
- FN1 (fibronectin 1)
- TRIO (trio Rho guanine nucleotide exchange factor)
- GAPDH (glyceraldehyde-3-phosphate dehydrogenase)
- CD44 (CD44 molecule (IN blood group))
- TMSB10 (thymosin beta 10)
- CDH13 (cadherin 13)
- IER3 (immediate early response 3)
- RPL35A (ribosomal protein L35a)
- NAMPT (nicotinamide phosphoribosyltransferase)
- NKAIN3 (sodium/potassium transporting ATPase interacting 3)
- EXT1 (exostosin glycosyltransferase 1)
- TPT1 (tumor protein, translationally-controlled 1)
- CAMTA1 (calmodulin binding transcription activator 1)
- KCNMA1 (potassium calcium-activated channel subfamily M alpha 1)
- SOD2 (superoxide dismutase 2)
- PDE10A (phosphodiesterase 10A)
- AHNAK (AHNAK nucleoprotein)
- PARP14 (poly(ADP-ribose) polymerase family member 14)
- SLC39A14 (solute carrier family 39 member 14)
- PRELID2 (PRELI domain containing 2)
- RPS8 (ribosomal protein S8)
- ZC3HAV1 (zinc finger CCCH-type containing, antiviral 1)
- RIGI (RNA sensor RIG-I)
- LPP (LIM domain containing preferred translocation partner in lipoma)
- SPOCK1 (SPARC (osteonectin), cwcv and kazal like domains proteoglycan 1)
- GRB10 (growth factor receptor bound protein 10)
- TM4SF1 (transmembrane 4 L six family member 1)
- RPL11 (ribosomal protein L11)
- LTBP1 (latent transforming growth factor beta binding protein 1)
- TMSB4X (thymosin beta 4 X-linked)
- GNB1 (G protein subunit beta 1)
- TRPS1 (transcriptional repressor GATA binding 1)
- LGALS1 (galectin 1)
- CADM1 (cell adhesion molecule 1)
- ZFAND3 (zinc finger AN1-type containing 3)
- RPL23 (ribosomal protein L23)
- ANXA2 (annexin A2)
- PDE4D (phosphodiesterase 4D)
- ELL2 (elongation factor for RNA polymerase II 2)
- OSMR (oncostatin M receptor)
- HLA-B (major histocompatibility complex, class I, B)
- MAP4 (microtubule associated protein 4)
- OGA (O-GlcNAcase)
- RPL26 (ribosomal protein L26)
- RPL30 (ribosomal protein L30)
- RPLP1 (ribosomal protein lateral stalk subunit P1)
- RPL34 (ribosomal protein L34)
- SPAG9 (sperm associated antigen 9)
- NAV2 (neuron navigator 2)
- TMEM158 (transmembrane protein 158)
- SP100 (SP100 nuclear body protein)
- RND3 (Rho family GTPase 3)
- MARCHF6 (membrane associated ring-CH-type finger 6)
- COL5A1 (collagen type V alpha 1 chain)
- RBM39 (RNA binding motif protein 39)
- RAB7A (RAB7A, member RAS oncogene family)
- HIP1 (huntingtin interacting protein 1)
- FMNL2 (formin like 2)
- ANKRD12 (ankyrin repeat domain 12)
- STAT1 (signal transducer and activator of transcription 1)
- WSB1 (WD repeat and SOCS box containing 1)
- ZNF292 (zinc finger protein 292)
- COL3A1 (collagen type III alpha 1 chain)
- ICAM1 (intercellular adhesion molecule 1)
- RPS3 (ribosomal protein S3)
- RAB1A (RAB1A, member RAS oncogene family)
- LRRFIP1 (LRR binding FLII interacting protein 1)
- RPL7 (ribosomal protein L7)
- RPL12 (ribosomal protein L12)
- RAB2A (RAB2A, member RAS oncogene family)
- RPS6 (ribosomal protein S6)
- RACK1 (receptor for activated C kinase 1)
- COL6A2 (collagen type VI alpha 2 chain)
- GBE1 (1,4-alpha-glucan branching enzyme 1)
- APP (amyloid beta precursor protein)
- NALF1 (NALCN channel auxiliary factor 1)
- MARCKS (myristoylated alanine rich protein kinase C substrate)
- RPL8 (ribosomal protein L8)
- PPP2R3A (protein phosphatase 2 regulatory subunit B''alpha)
- SLC25A37 (solute carrier family 25 member 37)
- RPS24 (ribosomal protein S24)
- LMNA (lamin A/C)
- STK10 (serine/threonine kinase 10)
- RPL32 (ribosomal protein L32)
- MT2A (metallothionein 2A)
- RPL5 (ribosomal protein L5)
- COL4A2 (collagen type IV alpha 2 chain)
- FKBP10 (FKBP prolyl isomerase 10)
- RPL19 (ribosomal protein L19)
- HIF1A (hypoxia inducible factor 1 subunit alpha)
- MAPK8 (mitogen-activated protein kinase 8)
- HNRNPA2B1 (heterogeneous nuclear ribonucleoprotein A2/B1)
- CAVIN1 (caveolae associated protein 1)
- SRGN (serglycin)
- KLF6 (KLF transcription factor 6)
- JARID2 (jumonji and AT-rich interaction domain containing 2)
